# TIPRL

Organism: Homo sapiens
Source: Harmonizome dataset CM4AI KOLF21J CRISPRi Gene Perturbation Atlas
Set type: gene perturbation
Association: gene-gene perturbation associations by differential expression of gene A following perturbation of gene B
Measurement: gene expression by RNA-seq

TOR signaling pathway regulator. TIPRL is an inhibitory regulator of protein phosphatase-2A (PP2A) (see PPP2CA; MIM 176915), PP4 (see PPP4C; MIM 602035), and PP6 (see PPP6C; MIM 612725) (McConnell et al., 2007 [PubMed 17384681]).[supplied by OMIM, Nov 2010] (NCBI Entrez Gene Database, 261726)

Increased expression (253):
ADRB2 ADAMTSL2 OVOL1 STOML1 TOMM40L RASSF6 SERPINI2 THSD1 NCDN THEM6 CYP11A1 XG LCP1 DHX8 SLC6A1 FNDC5 FBXO4 SLC22A14 DMP1 CIPC TMED6 PFKFB2 SMIM17 KLC3 SOX30
BTBD18 TMEM35A ADPRHL1 RUMY1 IGF1 VWC2L PADI2 ART4 TMPRSS9 PLPP7 ITIH4 TMEM114 SLC60A2 ABCG4 MYOM2 PCDHGA12 FBLN5 BATF PCDHB3 NOXO1 OR2B6 CCDC38 CCNB3 SMCO3 VSTM2L
HNRNPA1L2 OR13C3 SPAG6 PTGER4 TNFSF4 MYO1A LGALS4 NMUR1 DAAM2 ATP2A1 SLC22A9 PRDM1 HTR3C MRO HBZ SHD OR6A2 CPB2 TRAF3IP2 MS4A15 HMX1 DCAF4L1 EFHB SLC2A7 LMNTD1
TMPRSS3 IFIT1B IMPG1 SPATC1 HTR3E CNNM1 LAMA4 C4orf50 SH2D2A ACTA2 LRTM3 CIMIP2B SPMIP8 IFT70A NHERF4 CCDC163 EPOP UNC93A PROP1 ALX1 WDR93 OOSP1 MC1R TMEM229B CES3
TPBGL UQCRC2 SLFN11 NYAP1 MYO7A PROKR1 SLC26A3 SPINK2 PCDHA4 GDA C1orf162 GGACT C10orf67 LYSMD2 FAM78A IRF4 CLDN5 LTBP2 C1orf87 IFIT1 C1orf116 LTBR RSAD2 FBP1 SPINK9
SLC47A2 SLC6A13 ARG1 PAGE4 KCTD21 CCDC22 CSRNP1 RRH TBC1D10A BPI HHAT SHOX2 CUEDC1 OPRK1 OR5AU1 CYP2C18 CDH10 PKHD1L1 CTAGE9 ANKRD65 DCDC2B GTF2A1L TTC16 LYPD5 CFAP126
MYLK4 ANAPC2 CLUL1 HLA-G KLHDC1 LAMB4 WNT2 TTC22 FAT2 BCL2L10 ZDHHC11B LRRC19 APOBEC2 TF EPHA3 SDS SDR42E2 DAPL1 DAW1 OCA2 VMO1 PTGDS DUSP26 MAGEA10 NGB
TWIST1 FOXP3 KCNH4 C17orf107 CPO SPATA32 RTN4RL1 TMIGD2 ALOX15B ITPKB SEMA7A PCDHGB4 CYP3A43 GFI1B NEFH KCNK15 EYA4 HIGD1B ADAM21 CCDC154 KCNK2 TGM1 CD80 ACOX2 CHP1
TMEFF1 TBC1D15 STEAP2 JAKMIP3 PRODH ZNF708 PTPN4 RBM46 WDR91 NUTM1 CCDC40 SLC39A13 SEPTIN5 BSG ZBTB35 ZNF280B PSPC1 CLIC4 CHD1 WDR33 SLC5A9 SIX1 HEYL PPM1M ZNF211
KCNJ4 DISP1 SLC20A1 DPYSL3 NADK2 NAA35 ATG7 CXCL5 CASP9 GPRIN2 CEP43 EIF2AK1 ABI2 PHIP NOP2 SLC22A5 DLL1 BAP1 THY1 NPIPB12 DNAJC25 C8orf76 ZNF813 SLC25A19 GATC
SPOPL PRDM5 TFDP2

Decreased expression (120):
- SEMA6C (semaphorin 6C)
- NRBP2 (nuclear receptor binding protein 2)
- ERN2 (endoplasmic reticulum to nucleus signaling 2)
- PALM (paralemmin)
- UBOX5 (U-box domain containing 5)
- HSPE1 (heat shock protein family E (Hsp10) member 1)
- LRRC51 (leucine rich repeat containing 51)
- TRHDE (thyrotropin releasing hormone degrading enzyme)
- ZNF266 (zinc finger protein 266)
- ZFP2 (ZFP2 zinc finger protein)
- BCL2L14 (BCL2 like 14)
- STUB1 (STIP1 homology and U-box containing protein 1)
- TLE2 (TLE family member 2, transcriptional corepressor)
- BARX1 (BARX homeobox 1)
- SIAE (sialic acid acetylesterase)
- OXER1 (oxoeicosanoid receptor 1)
- SLC10A1 (solute carrier family 10 member 1)
- LIN37 (lin-37 DREAM MuvB core complex component)
- HEMK2 (HemK methyltransferase 2, ETF1 glutamine and histone H4 lysine)
- ASPHD2 (aspartate beta-hydroxylase domain containing 2)
- C7orf78 (chromosome 7 open reading frame 78)
- TOX2 (TOX high mobility group box family member 2)
- ZXDB (zinc finger X-linked duplicated B)
- IFIH1 (interferon induced with helicase C domain 1)
- XRN2 (5'-3' exoribonuclease 2)
- PSTPIP1 (proline-serine-threonine phosphatase interacting protein 1)
- ZNF45 (zinc finger protein 45)
- TGFB2 (transforming growth factor beta 2)
- ANKRD34A (ankyrin repeat domain 34A)
- MGARP (mitochondria localized glutamic acid rich protein)
- TOR1A (torsin family 1 member A)
- CORT (cortistatin)
- ZNF25 (zinc finger protein 25)
- RNF32 (ring finger protein 32)
- BMP8A (bone morphogenetic protein 8a)
- NOXRED1 (NADP dependent oxidoreductase domain containing 1)
- PEX12 (peroxisomal biogenesis factor 12)
- GRM2 (glutamate metabotropic receptor 2)
- ZNF671 (zinc finger protein 671)
- ARTN (artemin)
- CDKN2AIP (CDKN2A interacting protein)
- LIME1 (Lck interacting transmembrane adaptor 1)
- ITGB4 (integrin subunit beta 4)
- JAKMIP1 (janus kinase and microtubule interacting protein 1)
- RHBDL1 (rhomboid like 1)
- CCKBR (cholecystokinin B receptor)
- H2AC13 (H2A clustered histone 13)
- SCN1A (sodium voltage-gated channel alpha subunit 1)
- CFAP91 (cilia and flagella associated protein 91)
- LRRC37A2 (leucine rich repeat containing 37 member A2)
- LOXHD1 (lipoxygenase homology PLAT domains 1)
- LRRN4 (leucine rich repeat neuronal 4)
- CLTRN (collectrin, amino acid transport regulator)
- UPK1A (uroplakin 1A)
- SYNPO (synaptopodin)
- C11orf98 (chromosome 11 open reading frame 98)
- FAM163B (family with sequence similarity 163 member B)
- EFCAB6 (EF-hand calcium binding domain 6)
- ZSCAN16 (zinc finger and SCAN domain containing 16)
- GPX3 (glutathione peroxidase 3)
- PLAT (plasminogen activator, tissue type)
- FAM13C (family with sequence similarity 13 member C)
- ZC3H18 (zinc finger CCCH-type containing 18)
- BCAN (brevican)
- CSGALNACT2 (chondroitin sulfate N-acetylgalactosaminyltransferase 2)
- C1orf74 (chromosome 1 open reading frame 74)
- INPPL1 (inositol polyphosphate phosphatase like 1)
- EHMT2 (euchromatic histone lysine methyltransferase 2)
- RPS24 (ribosomal protein S24)
- RPS29 (ribosomal protein S29)
- DYNLL1 (dynein light chain LC8-type 1)
- EZR (ezrin)
- ADAMTS14 (ADAM metallopeptidase with thrombospondin type 1 motif 14)
- ING3 (inhibitor of growth family member 3)
- ASPM (assembly factor for spindle microtubules)
- DDX24 (DEAD-box helicase 24)
- CRIP3 (cysteine rich protein 3)
- PRDX4 (peroxiredoxin 4)
- HELLS (helicase, lymphoid specific)
- KLK10 (kallikrein related peptidase 10)
- F2RL1 (F2R like trypsin receptor 1)
- NPM3 (nucleophosmin/nucleoplasmin 3)
- METTL5 (methyltransferase 5, N6-adenosine)
- NIFK (nucleolar protein interacting with the FHA domain of MKI67)
- ZNF490 (zinc finger protein 490)
- PYCR1 (pyrroline-5-carboxylate reductase 1)
- GTF3C4 (general transcription factor IIIC subunit 4)
- TMC4 (transmembrane channel like 4)
- LRRTM3 (leucine rich repeat transmembrane neuronal 3)
- SSBP1 (single stranded DNA binding protein 1)
- POLB (DNA polymerase beta)
- ZNF331 (zinc finger protein 331)
- TMEM108 (transmembrane protein 108)
- PPP1R21 (protein phosphatase 1 regulatory subunit 21)
- SP1 (Sp1 transcription factor)
- RPL9 (ribosomal protein L9)
- GLYATL2 (glycine-N-acyltransferase like 2)
- TECR (trans-2,3-enoyl-CoA reductase)
- POLR1H (RNA polymerase I subunit H)
- RRAGA (Ras related GTP binding A)
- OOEP (oocyte expressed protein)
- PARP8 (poly(ADP-ribose) polymerase family member 8)
- SENP3 (SUMO specific peptidase 3)
- SNRPA1 (small nuclear ribonucleoprotein polypeptide A')
- MDK (midkine)
- CAPNS1 (calpain small subunit 1)
- IPO9 (importin 9)
- NT5C3A (5'-nucleotidase, cytosolic IIIA)
- TALDO1 (transaldolase 1)
- AP3B2 (adaptor related protein complex 3 subunit beta 2)
- EIF4A3 (eukaryotic translation initiation factor 4A3)
- THBS2 (thrombospondin 2)
- ADARB2 (adenosine deaminase RNA specific B2 (inactive))
- TXN (thioredoxin)
- USP22 (ubiquitin specific peptidase 22)
- FTH1 (ferritin heavy chain 1)
- ETF1 (eukaryotic translation termination factor 1)
- PHB2 (prohibitin 2)
- MAPKAP1 (MAPK associated protein 1)
- DEXI (Dexi homolog)
